# SA-1457458

Organism: Homo sapiens
Source: Enrichr library LINCS L1000 Chem Pert Consensus Sigs
Set type: genes differentially expressed after treatment with a drug or compound
Resource: https://maayanlab.cloud/sigcom-lincs/#/Download

Up-regulated or higher (247):
GUCY1B1, SEZ6L2, CXCL14, ARHGEF6, LRP2, LAPTM5, KCNJ15, CX3CL1, TCTN3, QDPR, NRP1, PPL, NRIP3, MRPL17, GNAS, EPHA3, SFTPC, PSMA1, RPL29, PRB3, MGP, GPX1, ZNF652, LYPD1, NQO1,
IFITM1, POGLUT2, KIT, VTCN1, DKK1, LRRC17, MYL6B, KCNK5, FHL1, FLNA, NR1D2, ACE2, ID1, TNNC1, PEG3, GDI2, JAM3, CASP10, RTN2, PTX3, AK4, TBL2, SPARC, AQP3, SPATS2L,
KCNS3, SLC15A2, SPIN1, IFIT2, LY6E, CD70, CLEC2B, PNMA2, EMX2, CRYAB, LZTS3, SCARB2, SLC2A5, MAGT1, ZNF160, AKR1C2, DEFB1, LOX, GPC1, CAPRIN1, TCEA2, REEP1, SLC2A10, IL6ST, F2R,
STX1A, PSMB3, TFPI2, SLPI, RNF128, ADIRF, CYTL1, AKR1C3, PLS3, PCGF2, TSPAN8, MPZL2, NPTX1, FRZB, AQP1, DIO2, NPY, TCIM, PGGHG, LAPTM4B, EIF5A, PLIN2, CPE, CACNA2D3, WIF1,
PGF, TAF9B, RYR1, AOC1, LPAR6, ERG, NFKB2, CAP2, RDX, ARMCX2, PCYOX1, PAK1, ZNF512B, ACTB, CTSZ, LST1, TMSB15A, VWF, SFTPB, APEX1, FOLR1, RNASE2, RPL26, ARG2, OAS1,
AMOTL2, CLU, MSX1, WFDC2, LSM2, CDCA4, DIAPH2, GIMAP4, EDN1, PDP1, WWTR1, SST, PRNP, NXN, BIN1, ATP2B4, ZNF586, FLRT3, PDGFC, CD93, OSMR, OLFML2A, CFI, UXS1, TNFSF10,
TGFB1, SLIT2, DKK3, CNIH4, ARHGEF3, TSPAN6, KAZN, IFI44, CX3CR1, EDNRA, EML1, CASP2, SLC25A12, PEG10, SIRT3, SCNN1A, SVIL, GSTA1, PIP4K2B, TFPI, ALPK3, DAPK1, DNAJA3, PTP4A3, TACSTD2,
ARHGAP29, MX2, TM4SF1, MXRA5, MECOM, CTSH, OLFML3, F2RL1, PADI2, DPP4, RNASET2, FAM216A, IFITM2, ESR1, RHOBTB1, RGCC, CEACAM1, IFIT1, SPOCK1, LSM5, DCHS1, BEX1, LGALS3BP, CPD, DENND5A,
PALMD, IMPA2, IFITM3, DENND3, AKR1C1, HOXB2, ZNF91, SLC34A2, PPP2R3A, TGFB3, GIMAP6, EPHX1, IFI44L, SFTPA2, AZGP1, RSAD2, HPSE, FABP3, CAVIN2, ILK, NEDD9, GASK1B, NID1, TNNT1, B4GALT5,
DIXDC1, ALDH3A2, ATP2A2, RRS1, NEFH, MDK, CREB3L2, ICAM2, GALNT6, CEACAM6, TRIM38, PLAC8, RNF167, CITED2, OASL, MEX3D, IFIT3, OAS2, HLF, ATP9A, LRRC37A3, HOPX

Down-regulated or lower (247):
ABHD3, ADAMDEC1, ADAMTS1, ADCY1, ADH1B, AEBP1, AGTR1, AMIGO2, AP5M1, AQP9, ASAH1, ASAP2, ATF5, ATMIN, ATOX1, BANK1, BHLHE41, BLNK, C1S, CA12, CAPRIN2, CAST, CCDC88A, CCL13, CCL18,
CCL19, CCL2, CCN1, CD14, CD163, CD1B, CD1C, CD1E, CD209, CD3D, CD79A, CD8A, CDH1, CDH17, CDKN2A, CHN1, CIAO3, CLCA1, CLGN, CLIC4, CLTB, CNN1, COL11A1, COL6A3, CR2,
CRKL, CSF2RB, CSRP1, CST6, CSTA, CTSK, CXCL1, CXCL13, CXCL5, CXCL8, CYB5R2, CYP1B1, CYP2E1, DAAM1, DACT1, DNAJC6, DNMT1, DSE, DSP, DST, EIF1AY, EMILIN1, EPHB2, FADS1, FCGR3B,
FDPS, FGL2, FN1, FTH1, FUCA1, G0S2, GADD45A, GAL, GAS6, GC, GPX2, GREM1, GZMA, GZMB, HDGFL3, HEPH, HLA-DOB, HLA-DQA1, HMGCS2, HSPA1A, HSPA4L, HSPA6, IGFBP1, IGFBP4, INHBA,
IPO13, IRF6, IRS2, ISLR, ITGAE, ITIH3, KAT2B, KDM5D, KLK6, KLRB1, KLRK1, KRT14, KRT19, KRT20, KRT34, KRT6A, KRT81, LCK, LEF1, LGALS4, LGMN, LGR5, LTF, LYZ, MAGEA12,
MAGEA3, MAGEA6, MAP7, MBD2, MCOLN1, MFSD1, MICAL3, MKNK1, MMP1, MMP12, MMP3, MMP9, MREG, MS4A1, MUC2, MYO5A, NDRG2, NFASC, NPAS2, NPL, NRIP1, NT5E, NUSAP1, P2RX5, PALLD,
PARP8, PAX5, PCDH9, PCOLCE2, PIK3IP1, PIR, PLA2G7, PLEK2, PLGRKT, PMP22, POLR2K, POLR3G, POSTN, POU2AF1, PPBP, PPFIA1, PPIP5K2, PPOX, PRAME, PRF1, PRKD3, PTGDS, QPCT, RAB11A, RARRES1,
RCAN1, REG1A, REG1B, REG3A, REX1BD, RGS13, RPS4Y1, RTN1, RUNX3, S100A12, S100A7, S100A8, S100A9, SCLY, SDF2L1, SERINC5, SERPINA3, SERPINB3, SERPINB4, SERPINB5, SERPINB7, SERPINE2, SESN1, SIK1, SLC12A2,
SLC2A1, SLC38A1, SLC38A6, SLC39A8, SLC7A5, SMAD2, SMAD7, SMTN, SOX9, SPAG1, SPINK4, SPRY4, SRGN, STEAP1, STK17A, SYNM, TAP1, TBC1D31, TCTA, TES, TFF1, TFF3, TFRC, TGFA, TGFBI,
TLE1, TLR4, TMT1A, TNIP1, TOX, TP53I3, TRAF5, TRAPPC3, TRIB2, TRIM29, TST, TWF1, UGT2B15, VAMP1, VEGFA, VPS13C, VPS4B, WBP2, WDR11, WWOX, WWP2, XYLT1
